Organism: Rattus norvegicus
Source: Enrichr library DrugMatrix
Set type: genes differentially expressed in rat or human cells and tissues after a compound
Resource: https://ntp.niehs.nih.gov/drugmatrix/

Up-regulated or higher (280):
Amacr, Ppa1, Cyp3a9, Psmd3, Glul, Kat2b, Sorbs2, Trir, Nfe2l2, LOC100910973, Acaa1b, Bag3, Xylb, Slc31a2, Lrp1, Khk, Acadvl, Tagln2, Cacybp, C18h18orf32, Ssr3, Apcs, Rpsa, Papss2, Eef1b2,
Spp2, Psmc2, Cxcl12, Stard10, Nipsnap3a, Tmem14c, Hao2, UGT1A6, Rps10, Slc19a2, Sec11a, Cstb, Nptxr, Serpina3n, Oaf, Vnn1, Serpina3m, Cyb5a, Babam2, Lrp6, Tubb4b, Pacc1, Zfp598, Cdh17, Tbc1d14,
Smim14, Eci3, Clp1, Canx, Ccl6, Sec23b, Stat3, Asgr1, Gk, Pdia5, Cd36, Rps11, Psmd13, Gckr, Slc16a1, Prdx2, Copz1, Inhbe, Psmd4, Rps15, Gnpnat1, Gpnmb, Fbp1, Abhd2, Lcat,
Slc25a30, Comt, LOC120102456, Tor3a, Abcc2, Ninj1, Akr1c14, Ammecr1l, Fbxw11, Cops6, Ceacam1, Nrep, Marchf6, Ndufa5, Apoc1, Ephx1, Mpc1, Fndc3b, Tardbp, Gsap, Acbd6, Itih4, Cyp8b1, Ndufa3, Pon1,
Osgin1, Vegfa, Fabp1, Snrnp25, Manf, LOC366772, Tars1, Gsta2, Gne, Hadh, Shmt2, Herpud1, Mtch2, Smpd1, Fads1, Cpt2, Eif2s2, Tmed2, Eapp, Onecut1, Cavin3, Psmb10, Kynu, Ciapin1, Dmgdh,
Tspan12, Jagn1, Cdc50a, Psme1, Selenop, Sdf4, Eif2s1, Cul3, Retsat, Lhpp, P2ry2, Hspa5, Psma5, Tmem135, Ldhal1, Zfp36l1, G6pc1, Psme2, Fabp7, Sypl1, Hspa8, Id3, Cyp1a2, Akt1, Clu,
Gdi2, Hspb8, Psmc4, Ndufb8, Slc22a1, Hsd17b2, Suclg1, Serp1, Psmb3, Orm1, Cela1, Crot, Dynll2, Cox7b, RGD1565157, Sparc, Acsm2, Depp1, C4bpb, Decr1, Ddx6, Pdia4, Tbca, Pxmp4, Yipf5,
Arf4, Akr1a1, Fndc3a, P4hb, Mgat2, Plaa, Ehhadh, Cope, Trappc5, Sert1, Socs2, Sc5d, Ubqln1, Btf3, RT1-Da, Gars1, Atp6v0b, Rab5if, Ugdh, Adtrp, Cp, Pitpnb, Hp, Puf60, Apoa1,
Dnajb9, Helz2, Slc34a2, Uso1, Rab6a, C3, C1s, C4bpa, Wbp2, SULT1C1, Sdc2, Psmd2, Psmb7, Cmpk1, Rarres2, Pck1, Higd2a, Slc22a18, Nqo1, Sec22b, Fahd1, Eif4a1, Ak2, Rpl10, Ubr7,
Stac3, Pdk4, Ndfip1, Inpp5b, Cfi, Vtn, Cd74, Scp2, Slc3a2, Plpp5, Ube2b, Bsg, Agxt2, Cib1, Ltn1, Fgfr2, RGD1565889, Use1, Aif1, Micos10, Tat, Nploc4, Creld2, Stmp1, Psma1,
Reln, Etf1, Serpina3c, Nsdhl, Alas2, Galnt2, Aldh3a2, Skap2, Anapc11, RGD1564906, Cpt1a, Sccpdh, Lman1, Sigmar1, Psma4, Cyp1a1, Rab11a, Snw1, Slc25a25, Eef2, Tbce, Gstt3, Guk1, Copa, Shfl,
Prdx1, Popdc2, HIST1H4B, Nit2, Kti12

Down-regulated or lower (320):
Aadat, Abat, Abcc6, Acaa2, Acads, Acat1, Acox2, Acp2, Acsl1, Acsl4, Acsl5, Acy1, Adh1c, Adh7, Adi1, Adss2, Agpat2, Ahcy, Ak3, Akap17a, Akr1d1, Akr7a3, Alad, Alas1, Alb,
Aldh6a1, Amfr, Ang, Ankrd46, Aox1, Apeh, Apoa2, Apoe, Apoo, Arap1, Arg1, Arhgef19, As3mt, Atp1b1, Atp5f1a, Atp5mc2, Atp5mc3, Atp5po, Atp6ap2, Avpr1a, Azgp1, Baat, Banf1, Bcap31, Bckdhb,
Bkgd, Bmal1, Bnip3l, C13h1orf115, C5h1orf50, Ca3, Carhsp1, Cbs, Ccdc47, Ccl22, Cd14, Cdc42ep4, Cdkn1a, Cdo1, Ces1c, Ces1e, CES5, Chpt1, Chst10, Cisd1, Cisd3, Clec4a3, Clpx, Cmbl, Coa5,
Cox7a2l, Cpb2, Cpn1, Cpq, Cth, Ctsc, Ctss, Cycs, Cyp2c11, Cyp2c22, Cyp2c6, Cyp2e1, Cyp2f4, Cyp3a18, Cyp3a23-3a1, Cyp7a1, Dab2ip, Dcxr, Dgat2, Dhrs3, Dhtkd1, Dio1, Uox, Dpp4, Dpys,
Dram2, Dusp3, Echs1, Eif3h, Eif5, Enpp2, Enpp3, Ephx2, Erlin1, Esd, Etfb, Ethe1, Fah, Fbxo9, Fcf1, Fcgrt, Fh, Fmo1, Fmo3, Ftcd, Fth1, G0s2, Gamt, Gbe1, Gc,
Gck, Gclc, Gda, Gldc, Glod5, Gls2, Glyatl2, Gnmt, Gsta3, Haao, Hacl1, Hal, Havcr1, Hexa, Hibadh, Hmga2, Hprt1, Hrg, Hsd17b10, Hsd17b6, HSD3B, Hsd3b7, Hspa4, Hspe1, Ibsp,
Icam1, Igfbp2, Il1rap, Il6r, Inmt, Insig2, Isca2, Itih3, Kank1, Klc4, Klf15, Klf9, Klhl7, Pnp, Kmo, Lamp1, Lamp2, Larp4b, Ldha, Lgalsl, Lipc, LOC120101643, LOC679725, Lrpprc, Luc7l2,
Macroh2a1, Maob, Map2k5, Mat1a, Mccc1, Mcee, Mfsd2a, Mgst1, Mif, Mpst, Mrfap1, Mrpl14, Mrpl18, Mrpl9, Mtarc1, Mtarc2, Mtx2, Myo1b, Ndufb5, Ndufb7, Ndufv2, Cbfb, Nipsnap1, Nit1, Nlgn2,
Npm1, Nr1i2, Nrbp2, Nudt16, Nudt4, Nupr1, Os9, Osbpl9, Otc, Pabir1, Pah, Pccb, Pcsk6, Pecr, Pemt, Pgam1, Pgap2, Pgk1, Pgm1, Pgrmc1, Phb2, Pigr, Plg, Plpbp, Pmvk,
Pold4, Pon2, Ppp1r3c, Prdx4, Prkra, Prodh1, Prodh2, Psmg1, Pts, Pttg1ip, Pxmp2, Rab17, Rab29, Rack1, Rb1, Rbbp7, Rbp1, Rcbtb2, Rcl1, Rdh16, RGD1561181, Rida, Rnase4, Rnf8, Rpl12,
Rpl23, Rpl29, Rpl32, Rpl6, Rps20, Rps3a, Rps6, Rps8, Sdcbp, Selenbp1, Selenow, Sephs2, Serpina10, Serpind1, Sft2d2, Slc10a1, Slc37a4, Slc38a3, Slc40a1, Slc6a13, Slco1a1, Slco2b1, Slpi, Smad5, Sorbs1,
Srsf5, St3gal6, Sts, Stt3b, Stx7, Sulf2, Sult1a1, Sult1c2a, Sult1e1, Sult2a1, Swi5, Tacr1, Tcea3, Tfrc, Tgoln2, Tm4sf4, Tm9sf2, Tmbim6, Tmem150a, Tmem176a, Tmem183a, Tmem205, Tmem218, Tmt1a, Tram1,
Trap1, Trim2, Tsc22d1, Tsc22d3, Tsen34, Tsku, Tst, Ugp2, Ugt2b15, Uqcrh, Urah, Urod, Usp2, Vps51, Wbp1l, Wfdc2, Zfand6, Zfp354a, Zfp36, Zfyve21

Gene set: 3-Methylcholanthrene-12.5 mg/kg in CMC-Rat-Liver-28d
